# CRCGN015_MCF10A_48H:P24

Organism: Homo sapiens
Source: Harmonizome dataset Carcinogenome Chemical Perturbation Carcinogenicity Signatures
Set type: small molecule perturbation
Association: gene-small molecule perturbation associations by differential expression of gene following small molecule perturbation
Measurement: gene expression by L1000 assay

dibenzo[a,h]pyrene 11.16 um perturbation at 48 h in MCF10A (Carcinogenome)

Increased expression (67):
TIPARP, P4HTM, UBQLN2, FZD1, TRIM13, GTF2B, ELAC2, SLCO4A1, DYNLT1, PRKRIP1, WDR26, PRKCD, UBE2Q1, GNG5, MAP7, INPP1, DENND4B, GDPD5, WASF3, PPARG, METTL22, MBD1, BLCAP, NGRN, GLRX2,
NUDT9, CCDC92, STXBP1, IER3, FGFR4, STK25, TMED5, NDST2, RGS18, DHRS2, MOK, ABCB6, GTF3C1, MN1, CSRNP2, PLIN1, CAPN10, QSOX1, PCDHGA5, SSUH2, C2CD2, STXBP2, INPPL1, UCHL3, ZNF263,
NPTX2, RWDD2A, ABHD4, CEL, TRMT13, ZNF710, CENPT, MOSPD1, POLD4, DPH2, GCC1, BECN1, NIT1, TM7SF2, EIF2B5, HMGN3, WDR37

Decreased expression (70):
S100A8, CCNB2, OXA1L, LETMD1, CDC20, HPRT1, PCNA, YWHAH, MRPS2, STMN1, PRKAG1, GNPDA1, S100B, DLGAP5, BIRC5, HAUS4, GPM6B, CCNA2, CBR3, PALM2AKAP2, COL4A2, DTL, TOP2A, KIF14, PTPRZ1,
HNRNPF, MELK, CDK1, GTPBP8, CDC45, TBC1D1, NRN1, NEIL3, EZH2, SLC35A5, NUSAP1, BTN3A2, GINS2, ATG3, CENPM, EIF3D, SYNGAP1, FBXO7, EGR1, IL1RAP, ASF1B, DDTL, MCM6, CASP1, TTK,
ASPM, NEK2, BLMH, CAMKMT, TMPO, MTHFD2, MRPS27, PBK, SLC25A5, RACGAP1, ABCB7, ZIC1, FCGBP, ELP3, PCCB, SNRPA, H2AC25, CALM1, FANCC, LMNB1
